Organism: Homo sapiens
Source: Harmonizome dataset Carcinogenome Chemical Perturbation Carcinogenicity Signatures
Set type: small molecule perturbation
Association: gene-small molecule perturbation associations by differential expression of gene following small molecule perturbation
Measurement: gene expression by L1000 assay

Increased expression (25):
- AGL (amylo-alpha-1,6-glucosidase and 4-alpha-glucanotransferase)
- DYRK3 (dual specificity tyrosine phosphorylation regulated kinase 3)
- SPAG4 (sperm associated antigen 4)
- COMP (cartilage oligomeric matrix protein)
- KIF5C (kinesin family member 5C)
- PECR (peroxisomal trans-2-enoyl-CoA reductase)
- PRR7 (proline rich 7, synaptic)
- TBPL1 (TATA-box binding protein like 1)
- PPCS (phosphopantothenoylcysteine synthetase)
- ADO (2-aminoethanethiol dioxygenase)
- KDM5A (lysine demethylase 5A)
- CHAC1 (ChaC glutathione specific gamma-glutamylcyclotransferase 1)
- HERC6 (HECT and RLD domain containing E3 ubiquitin protein ligase family member 6)
- FXYD7 (FXYD domain containing ion transport regulator 7)
- SLC2A6 (solute carrier family 2 member 6)
- XAB2 (XPA binding protein 2)
- TBX2 (T-box transcription factor 2)
- KANSL1 (KAT8 regulatory NSL complex subunit 1)
- OGFOD1 (2-oxoglutarate and iron dependent oxygenase domain containing 1)
- ITGB3BP (integrin subunit beta 3 binding protein)
- IKBKE (inhibitor of nuclear factor kappa B kinase subunit epsilon)
- GLRX2 (glutaredoxin 2)
- ZMAT5 (zinc finger matrin-type 5)
- TNFAIP8L2-SCNM1 (TNFAIP8L2-SCNM1 readthrough)
- TIMM22 (translocase of inner mitochondrial membrane 22)

Decreased expression (24):
AKR7A2, MAPK13, AKR7A3, LAP3, CLPX, ANXA2, HSPA8, CTSL, VPS28, MLEC, CARMIL1, RALA, KCTD20, KRT14, NNT, TRAPPC3, CREB1, MT2A, CLTC, MAP7, ODAM, SYPL1, CASC3, CAPRIN1

Gene list: CRCGN017_MCF10A.WT.HP_24H:P01
2-naphthylamine 102.67 um perturbation at 24 h in MCF10A.WT.HP (Carcinogenome)
